Set: BRD-U70626184_BI-2536_A549_24_h_0.04_um
Species: Homo sapiens
Database: Harmonizome dataset LINCS L1000 CMAP Signatures of Differentially Expressed Genes for Small Molecules
Set type: small molecule perturbation
Association: gene-small molecule associations by differential expression of gene following small molecule perturbation
Measurement: gene expression by L1000 assay

Increased expression (6):
1060P11.3, GAGE3, IGF2BP3, LRRC17, LYN, SHB

Decreased expression (11):
AKR1C1, AKR1C2, ATP10A, CSGALNACT1, CYP1B1, GJA1, MAL, MYLK, NFATC3, SELL, TSPAN7
